# CRCGN015_MCF10A_48H:G10

Organism: Homo sapiens
Source: Harmonizome dataset Carcinogenome Chemical Perturbation Carcinogenicity Signatures
Set type: small molecule perturbation
Association: gene-small molecule perturbation associations by differential expression of gene following small molecule perturbation
Measurement: gene expression by L1000 assay

n-nitrosopyrrolidine 105.01 um perturbation at 48 h in MCF10A (Carcinogenome)

Increased expression (60):
- ZW10 (zw10 kinetochore protein)
- SLC37A4 (solute carrier family 37 member 4)
- ADO (2-aminoethanethiol dioxygenase)
- MAMLD1 (mastermind like domain containing 1)
- CXCR4 (C-X-C motif chemokine receptor 4)
- NRBF2 (nuclear receptor binding factor 2)
- HLA-DRA (major histocompatibility complex, class II, DR alpha)
- RPL18 (ribosomal protein L18)
- IGHMBP2 (immunoglobulin mu DNA binding protein 2)
- ERC1 (ELKS/RAB6-interacting/CAST family member 1)
- F2R (coagulation factor II thrombin receptor)
- UBA52 (ubiquitin A-52 residue ribosomal protein fusion product 1)
- FANCC (FA complementation group C)
- ANKRD11 (ankyrin repeat domain 11)
- H2AC25 (H2A clustered histone 25)
- PUS3 (pseudouridine synthase 3)
- HABP4 (hyaluronan binding protein 4)
- UTP11 (UTP11 small subunit processome component)
- ACAD8 (acyl-CoA dehydrogenase family member 8)
- THYN1 (thymocyte nuclear protein 1)
- TRAPPC4 (trafficking protein particle complex subunit 4)
- RPL8 (ribosomal protein L8)
- ZNF761 (zinc finger protein 761)
- MTHFD2L (methylenetetrahydrofolate dehydrogenase (NADP+ dependent) 2 like)
- LRRC20 (leucine rich repeat containing 20)
- PRPF19 (pre-mRNA processing factor 19)
- RPS25 (ribosomal protein S25)
- MARK3 (microtubule affinity regulating kinase 3)
- AAR2 (AAR2 splicing factor)
- NPAT (nuclear protein, coactivator of histone transcription)
- PHC2 (polyhomeotic homolog 2)
- DSN1 (DSN1 component of MIS12 kinetochore complex)
- SNX19 (sorting nexin 19)
- RPL36A (ribosomal protein L36a)
- RPS8 (ribosomal protein S8)
- TMEM123 (transmembrane protein 123)
- URM1 (ubiquitin related modifier 1)
- TARP (TCR gamma alternate reading frame protein)
- RPS27A (ribosomal protein S27a)
- OXR1 (oxidation resistance 1)
- NCOA4 (nuclear receptor coactivator 4)
- MTRR (5-methyltetrahydrofolate-homocysteine methyltransferase reductase)
- FASTKD3 (FASTK mitochondrial RNA regulator 3)
- LGR4 (leucine rich repeat containing G protein-coupled receptor 4)
- TBXAS1 (thromboxane A synthase 1)
- ATP5MG (ATP synthase membrane subunit g)
- REXO5 (RNA exonuclease 5)
- NLRX1 (NLR family member X1)
- HLA-DRB3 (major histocompatibility complex, class II, DR beta 3)
- SCAF11 (SR-related CTD associated factor 11)
- NCAPD3 (non-SMC condensin II complex subunit D3)
- TROAP (trophinin associated protein)
- METTL17 (methyltransferase like 17)
- PNPLA3 (patatin like domain 3, 1-acylglycerol-3-phosphate O-acyltransferase)
- MED17 (mediator complex subunit 17)
- SLC36A1 (solute carrier family 36 member 1)
- MAGT1 (magnesium transporter 1)
- OSGEPL1 (O-sialoglycoprotein endopeptidase like 1)
- MFAP1 (microfibril associated protein 1)
- CMTM6 (CKLF like MARVEL transmembrane domain containing 6)

Decreased expression (50):
CCNB1, VIM, REEP5, AKR7A2, AKR7A3, KRT14, ALDH7A1, AGER, SMIM5, GLI3, AK6, LZTR1, KRT7, AP1M2, HOMER1, SERF1A, OCLN, FAM107A, AP3S1, IRF6, TLE5, TAF9, TMEM50B, PEX6, IL6,
S100A8, TXNDC15, UBFD1, UPK3B, MAN1C1, ASNS, TMEM100, PLPP1, CA4, FCGBP, GBP2, VEGFD, ARID5B, IL32, TPO, POLR1D, SOSTDC1, RAD17, CRELD1, PDIA4, KRT20, GABRB3, APOL2, IL11RA, HHIPL2
